Organism: Homo sapiens
Source: Enrichr library LINCS L1000 Chem Pert
Set type: genes differentially expressed after treatment with a drug or compound
Resource: https://clue.io/

Up-regulated or higher (33):
- ACO2 (aconitase 2)
- ANK1 (ankyrin 1)
- ASCL1 (achaete-scute family bHLH transcription factor 1)
- ATP6V0B (ATPase H+ transporting V0 subunit b)
- BBS4 (Bardet-Biedl syndrome 4)
- CCDC92 (coiled-coil domain containing 92)
- CDC45 (cell division cycle 45)
- CDK2 (cyclin dependent kinase 2)
- COX7A2 (cytochrome c oxidase subunit 7A2)
- COX7B (cytochrome c oxidase subunit 7B)
- CRISP3 (cysteine rich secretory protein 3)
- CRK (CRK proto-oncogene, adaptor protein)
- DDR2 (discoidin domain receptor tyrosine kinase 2)
- DNAJC9 (DnaJ heat shock protein family (Hsp40) member C9)
- DSG2 (desmoglein 2)
- EDNRA (endothelin receptor type A)
- FAM120A (family with sequence similarity 120 member A)
- GMNN (geminin DNA replication inhibitor)
- GP9 (glycoprotein IX platelet)
- GUCY1B1 (guanylate cyclase 1 soluble subunit beta 1)
- ICAM3 (intercellular adhesion molecule 3)
- IL17RC (interleukin 17 receptor C)
- KDR (kinase insert domain receptor)
- LMX1B (LIM homeobox transcription factor 1 beta)
- LOXL1 (lysyl oxidase like 1)
- MAB21L1 (mab-21 like 1)
- MAGOHB (mago homolog B, exon junction complex subunit)
- NAXD (NAD(P)HX dehydratase)
- NPR2 (natriuretic peptide receptor 2)
- PRLH (prolactin releasing hormone)
- RMC1 (regulator of MON1-CCZ1)
- RPL39L (ribosomal protein L39 like)
- VAPB (VAMP associated protein B and C)

Down-regulated or lower (41):
- ACSF2 (acyl-CoA synthetase family member 2)
- ALDH3B1 (aldehyde dehydrogenase 3 family member B1)
- AMH (anti-Mullerian hormone)
- APMAP (adipocyte plasma membrane associated protein)
- ATF4 (activating transcription factor 4)
- BAD (BCL2 associated agonist of cell death)
- C19orf53 (chromosome 19 open reading frame 53)
- CALR (calreticulin)
- CDC14B (cell division cycle 14B)
- CDC16 (cell division cycle 16)
- CDC27 (cell division cycle 27)
- CENPC (centromere protein C)
- CENPS (centromere protein S)
- CEP97 (centrosomal protein 97)
- CHEK1 (checkpoint kinase 1)
- CLCNKB (chloride voltage-gated channel Kb)
- CLTCL1 (clathrin heavy chain like 1)
- CNIH1 (cornichon family member 1)
- CTSD (cathepsin D)
- DEFB1 (defensin beta 1)
- DFFB (DNA fragmentation factor subunit beta)
- DNAJC9 (DnaJ heat shock protein family (Hsp40) member C9)
- ENPP1 (ectonucleotide pyrophosphatase/phosphodiesterase 1)
- EPS8L2 (EPS8 signaling adaptor L2)
- ERAL1 (Era like 12S mitochondrial rRNA chaperone 1)
- ESRRA (estrogen related receptor alpha)
- EXT1 (exostosin glycosyltransferase 1)
- FAM149B1 (family with sequence similarity 149 member B1)
- GABRR2 (gamma-aminobutyric acid type A receptor subunit rho2)
- HFE (homeostatic iron regulator)
- HGF (hepatocyte growth factor)
- HOXD10 (homeobox D10)
- IFNA2 (interferon alpha 2)
- ITGA2B (integrin subunit alpha 2b)
- MYL9 (myosin light chain 9)
- NUP133 (nucleoporin 133)
- OXCT1 (3-oxoacid CoA-transferase 1)
- RFX5 (regulatory factor X5)
- SIRT3 (sirtuin 3)
- TIMM17B (translocase of inner mitochondrial membrane 17B)
- ZC3H7B (zinc finger CCCH-type containing 7B)

Gene list: CPC014 ASC 24H-hy-11066-10.0
